Organism: Homo sapiens
Source: Enrichr library LINCS L1000 Chem Pert Consensus Sigs
Set type: genes differentially expressed after treatment with a drug or compound
Resource: https://maayanlab.cloud/sigcom-lincs/#/Download

Up-regulated or higher (247):
ACIN1, ADA, ADAMTS3, ADAR, AEBP1, AGAP1, AHNAK2, ALOX15B, AMIGO2, AMPH, ANKRD11, AOPEP, ARHGDIB, ASPN, ATG3, BCHE, BLVRA, BST2, C1QB, C1R, C2CD5, C4BPA, CADM1, CALCA, CANT1,
CAPN2, CARD10, CASP2, CCNF, CD163, CD320, CDA, CDC45, CDK13, CDO1, CDSN, CHRNA9, CHST11, CHTOP, CIT, CLPX, COL16A1, COL2A1, COL5A2, CREB1, CTSA, CUL1, CX3CR1, CXCL14, DAAM1,
DCLK1, DEGS1, DHX15, DKC1, DNAJA1, DNAJA3, DOCK4, DPY19L1, DROSHA, DUSP12, DUSP6, DUSP7, EIF1AY, EPHB2, EPHX3, EXT1, F12, FAM3C, FEN1, FKBP11, FLRT2, FMOD, FUT1, FZD2, GABBR1,
GABRE, GALNT11, GALNT2, GAPDH, GC, GGCT, GLO1, GNAS, GOLM1, GPATCH8, GPR88, GSTA4, GUCY1A1, HAL, HEATR1, HNRNPA2B1, HNRNPD, HNRNPR, HOPX, HOXB6, HOXB7, HOXC10, HOXC6, HPGD, HPSE,
HSPB8, HTATSF1, ICE1, IDH3A, IFI27, IFI30, IFI44L, IFI6, IGSF3, IL11RA, IL32, ISL1, JMJD6, KDM5D, KIF18B, KIF20A, KIF5B, KLK10, KLK12, LAMB3, LAMC2, LAMP5, LGALS3BP, LPCAT1, LSAMP,
LUC7L3, LY6E, MAF, MAGEA1, MAOB, MCM3, MCM6, MEOX2, MEST, MET, MFAP2, MFAP4, MMP2, MPPED2, MSX1, MTRR, MX1, MXRA5, MYD88, MYO10, NAA15, NAV2, NCAPD3, NOTCH2, NOTCH2NLA,
NSF, NUSAP1, NVL, OAS1, OAS2, OAS3, OGT, OLFML2B, OPN3, PAFAH1B1, PAM, PCLAF, PDE10A, PDIA3, PDZD2, PIK3C2B, PLAAT3, PLCB3, PLCXD1, PLEKHM1, PLXNA2, PMEPA1, PNN, POLE2, POLR3B,
POLR3G, PTCH1, PTN, PTPRE, PXDN, RAB8A, RAC1, RARRES2, RBM26, RBM34, RBM6, REEP1, RGS3, RHBDF1, RHOBTB2, RNF34, RPL10, RPS4Y1, RRM2, RTN2, RXRA, SAMSN1, SERPINA4, SERPING1, SETBP1,
SFTPA2, SFTPB, SKP2, SLC16A1, SLC20A1, SLC2A6, SLC30A1, SLIT2, SLTM, SMARCC2, SMYD3, SPP1, SRRM2, SRSF1, SRSF11, SRSF4, STAB1, STEAP3, STIMATE, SUV39H1, SV2C, SYBU, SYNM, TACC2, TBL1X,
TENT4A, TFF3, TGFB3, TGFBI, THAP11, TIMP1, TMEM176A, TMEM176B, TOP2A, TRAPPC3, TRIB3, TRIO, TUBB2B, TYMS, UBR4, URGCP, VDR, WSB1, WWC3, XAF1, ZBTB20, ZFHX4

Down-regulated or lower (239):
ABLIM1, ACTA2, ACYP2, ADAMTS1, ADD3, ADIRF, AGTR1, AK4, AKR1B10, AKR1C1, AKR1C2, AKR1C3, AKT3, ALCAM, ALDH1A1, ALDH5A1, ALDH6A1, AOX1, APOLD1, ARMCX2, ATF3, BCL2A1, BEX4, BHLHE41, BPI,
BTG2, CAMP, CASP10, CBX7, CCDC85B, CCN2, CCNG1, CCNH, CD27, CD44, CD52, CD59, CDKN1A, CEACAM8, CHMP6, CHPT1, CIB1, CIRBP, CITED2, CKB, CLCA4, CLDN8, CLU, CNN1, COG7,
COQ8A, COX4I1, COX7A1, CPVL, CRIP2, CRISP3, CRK, CRYAB, CSTA, CTSS, CXADR, CXCL12, CXCL5, CXCL8, CYBA, CYBRD1, CYP4B1, DAXX, DCXR, DEFA4, DEFB1, DHRS9, DKK1, DLK1, DOK5,
DUOX2, DUSP1, EAPP, EHF, EPCAM, EPHX1, EPS8, ERBB4, ETFB, F2RL1, FABP4, FAIM, FAM107A, FAM171A1, FBLN5, FCGBP, FGFR3, FHL1, FOLR1, FZD6, G6PD, GALC, GALNT12, GAS6, GMDS,
GNA11, GNAI2, GNG11, GOLT1B, GPRC5B, GPX2, GPX3, GREM1, GYPC, HACD1, HDDC2, HIVEP2, HLF, HSPB1, ID1, ID4, IL15, IL6ST, IL7R, KCNJ16, KCNQ1, KLF2, KRT19, KRT5, KYNU,
LAPTM4B, LCN2, LITAF, LOX, LTF, LXN, LY75, LY96, LYZ, MAFF, MAGED2, MAGEH1, MAL, MAN1A1, MAP1LC3B, MAP7, MARCKS, MGAM, MLF1, MMP12, MMP3, MRPL12, MSMB, MT1F, MT1G,
MT1H, MT1HL1, MT1X, MUC4, MUC5AC, MZT2A, NDUFB5, NEBL, NINJ1, NME4, NPDC1, NQO1, NR4A1, NR4A2, NR4A3, OLFM4, PDCD4, PDK4, PDZK1IP1, PELI2, PFKL, PIGP, PIK3IP1, PIP, PLPP3,
POLR2I, PRKACB, PROM1, PSCA, PTGS2, PTX3, QDPR, RAB4A, RARRES1, RBP4, RCAN1, RECK, RGCC, RGS10, RRAGD, S100A7, S100A8, S100A9, SAT1, SF3B5, SGK1, SH3BGR, SKAP2, SLC15A2, SLC17A5,
SLC1A1, SLC22A4, SLC2A10, SLC44A4, SPINT2, STATH, STC1, STX7, TBC1D4, TBC1D9, TF, TFDP2, TFF1, TFPI, TFPI2, TGFBR2, TMEM14B, TMEM243, TMEM50B, TMT1A, TNFAIP3, TOX3, TPD52L1, TSC22D3, TSPAN1,
TSPYL5, TUBA1A, UBE2G2, UCHL1, USP14, UST, VEGFC, WFDC2, YPEL5, ZBTB18, ZIC1, ZNF274, ZNF331, ZNF91

Set: Sparfloxacin
